Gene list: CRCGN008_HEPG2_24H:O21
Species: Homo sapiens
Database: Harmonizome dataset Carcinogenome Chemical Perturbation Carcinogenicity Signatures
Description: 1-hydroxyanthraquinone 10.0 um perturbation at 24 h in HEPG2 (Carcinogenome)
Set type: small molecule perturbation
Association: gene-small molecule perturbation associations by differential expression of gene following small molecule perturbation
Measurement: gene expression by L1000 assay

Increased expression (54):
- ABCC5 (ATP binding cassette subfamily C member 5)
- PPARG (peroxisome proliferator activated receptor gamma)
- MYLK (myosin light chain kinase)
- P4HTM (prolyl 4-hydroxylase, transmembrane)
- CBR3 (carbonyl reductase 3)
- STK10 (serine/threonine kinase 10)
- SQOR (sulfide quinone oxidoreductase)
- HOOK2 (hook microtubule tethering protein 2)
- CCL2 (C-C motif chemokine ligand 2)
- CEP57 (centrosomal protein 57)
- MAP7 (microtubule associated protein 7)
- CEBPD (CCAAT enhancer binding protein delta)
- HEBP1 (heme binding protein 1)
- CYB561 (cytochrome b561)
- EZH2 (enhancer of zeste 2 polycomb repressive complex 2 subunit)
- VGLL4 (vestigial like family member 4)
- NBAS (NBAS subunit of NRZ tethering complex)
- PLOD3 (procollagen-lysine,2-oxoglutarate 5-dioxygenase 3)
- CNPY3 (canopy FGF signaling regulator 3)
- TBP (TATA-box binding protein)
- KIF20A (kinesin family member 20A)
- TBXAS1 (thromboxane A synthase 1)
- DND1 (DND microRNA-mediated repression inhibitor 1)
- CDK19 (cyclin dependent kinase 19)
- ENTPD3 (ectonucleoside triphosphate diphosphohydrolase 3)
- KHDRBS3 (KH RNA binding domain containing, signal transduction associated 3)
- JADE2 (jade family PHD finger 2)
- TBC1D8 (TBC1 domain family member 8)
- DYRK3 (dual specificity tyrosine phosphorylation regulated kinase 3)
- GNA15 (G protein subunit alpha 15)
- TPST1 (tyrosylprotein sulfotransferase 1)
- ACOD1 (aconitate decarboxylase 1)
- ADH5 (alcohol dehydrogenase 5 (class III), chi polypeptide)
- IP6K2 (inositol hexakisphosphate kinase 2)
- GPATCH8 (G-patch domain containing 8)
- PHKA1 (phosphorylase kinase regulatory subunit alpha 1)
- ASXL2 (ASXL transcriptional regulator 2)
- CCP110 (centriolar coiled-coil protein 110)
- SLC26A2 (solute carrier family 26 member 2)
- PLSCR1 (phospholipid scramblase 1)
- DPH2 (diphthamide biosynthesis 2)
- PDZD8 (PDZ domain containing 8)
- MTCH1 (mitochondrial carrier 1)
- TMUB2 (transmembrane and ubiquitin like domain containing 2)
- PIH1D1 (PIH1 domain containing 1)
- FERMT1 (FERM domain containing kindlin 1)
- CHST15 (carbohydrate sulfotransferase 15)
- FBLN2 (fibulin 2)
- THBS2 (thrombospondin 2)
- CRISPLD2 (cysteine rich secretory protein LCCL domain containing 2)
- SDC1 (syndecan 1)
- PCDHB13 (protocadherin beta 13)
- NME7 (NME/NM23 family member 7)
- GALNT14 (polypeptide N-acetylgalactosaminyltransferase 14)

Decreased expression (89):
- IARS2 (isoleucyl-tRNA synthetase 2, mitochondrial)
- ILK (integrin linked kinase)
- HACD3 (3-hydroxyacyl-CoA dehydratase 3)
- GOLT1B (golgi transport 1B)
- VDAC1 (voltage dependent anion channel 1)
- CCNB1 (cyclin B1)
- CCNB2 (cyclin B2)
- SLC7A5 (solute carrier family 7 member 5)
- PKIG (cAMP-dependent protein kinase inhibitor gamma)
- GNAS (GNAS complex locus)
- ETS1 (ETS proto-oncogene 1, transcription factor)
- HMG20B (high mobility group 20B)
- ST6GALNAC2 (ST6 N-acetylgalactosaminide alpha-2,6-sialyltransferase 2)
- ATP6V1D (ATPase H+ transporting V1 subunit D)
- RALA (RAS like proto-oncogene A)
- FBXO7 (F-box protein 7)
- BNIP3L (BCL2 interacting protein 3 like)
- CD320 (CD320 molecule)
- SEMA3E (semaphorin 3E)
- ATP6V0C (ATPase H+ transporting V0 subunit c)
- SH3GLB2 (SH3 domain containing GRB2 like, endophilin B2)
- CLTB (clathrin light chain B)
- CUL1 (cullin 1)
- IL4R (interleukin 4 receptor)
- LSM5 (LSM5 homolog, U6 small nuclear RNA and mRNA degradation associated)
- CA14 (carbonic anhydrase 14)
- ICOS (inducible T cell costimulator)
- CHIC2 (cysteine rich hydrophobic domain 2)
- TRAT1 (T cell receptor associated transmembrane adaptor 1)
- HS3ST3A1 (heparan sulfate-glucosamine 3-sulfotransferase 3A1)
- ST8SIA1 (ST8 alpha-N-acetyl-neuraminide alpha-2,8-sialyltransferase 1)
- NUP58 (nucleoporin 58)
- ABCF3 (ATP binding cassette subfamily F member 3)
- ZNF280D (zinc finger protein 280D)
- HTR2A (5-hydroxytryptamine receptor 2A)
- CHCHD2 (coiled-coil-helix-coiled-coil-helix domain containing 2)
- PHEX (phosphate regulating endopeptidase X-linked)
- KLHL4 (kelch like family member 4)
- OXA1L (OXA1L mitochondrial inner membrane insertase)
- LINS1 (lines homolog 1)
- ZNF287 (zinc finger protein 287)
- TMEM106B (transmembrane protein 106B)
- CXCL11 (C-X-C motif chemokine ligand 11)
- RIC3 (RIC3 acetylcholine receptor chaperone)
- CCKBR (cholecystokinin B receptor)
- GALE (UDP-galactose-4-epimerase)
- SLC6A14 (solute carrier family 6 member 14)
- CUX2 (cut like homeobox 2)
- SLC4A2 (solute carrier family 4 member 2)
- CLEC2D (C-type lectin domain family 2 member D)
- SMARCA1 (SNF2 related chromatin remodeling ATPase 1)
- CDKL1 (cyclin dependent kinase like 1)
- TOLLIP (toll interacting protein)
- PDE5A (phosphodiesterase 5A)
- BEAN1 (brain expressed associated with NEDD4 1)
- PLAAT2 (phospholipase A and acyltransferase 2)
- MINAR1 (membrane integral NOTCH2 associated receptor 1)
- IL21 (interleukin 21)
- ZP2 (zona pellucida glycoprotein 2)
- DNAJC28 (DnaJ heat shock protein family (Hsp40) member C28)
- BTC (betacellulin)
- CDSN (corneodesmosin)
- RECQL (RecQ like helicase)
- CDON (cell adhesion associated, oncogene regulated)
- CLPTM1 (CLPTM1 regulator of GABA type A receptor forward trafficking)
- MYEF2 (myelin expression factor 2)
- NEUROD4 (neuronal differentiation 4)
- MAPK10 (mitogen-activated protein kinase 10)
- TMEM14B (transmembrane protein 14B)
- DCAF13 (DDB1 and CUL4 associated factor 13)
- SLC17A7 (solute carrier family 17 member 7)
- SMUG1 (single-strand-selective monofunctional uracil-DNA glycosylase 1)
- LDB3 (LIM domain binding 3)
- CWH43 (cell wall biogenesis 43 C-terminal homolog)
- KDELR1 (KDEL endoplasmic reticulum protein retention receptor 1)
- PMFBP1 (polyamine modulated factor 1 binding protein 1)
- TSPAN2 (tetraspanin 2)
- LHX2 (LIM homeobox 2)
- SCN7A (sodium voltage-gated channel alpha subunit 7)
- USP53 (ubiquitin specific peptidase 53)
- PEBP1 (phosphatidylethanolamine binding protein 1)
- MBTPS2 (membrane bound transcription factor peptidase, site 2)
- ZBTB16 (zinc finger and BTB domain containing 16)
- ATRNL1 (attractin like 1)
- NRIP1 (nuclear receptor interacting protein 1)
- SLC30A4 (solute carrier family 30 member 4)
- USP27X (ubiquitin specific peptidase 27 X-linked)
- SLC45A2 (solute carrier family 45 member 2)
- RAI2 (retinoic acid induced 2)
